Set: Fusidic acid_MIA PaCa-2
Species: Homo sapiens
Database: Harmonizome dataset Tahoe Therapeutics Tahoe 100M Perturbation Atlas
Description: Fusidic acid perturbation in MIA PaCa-2 cell line (Tahoe Therapeutics)
Set type: drug perturbation
Association: gene-drug perturbation associations by differential expression of gene following drug perturbation
Measurement: gene expression by RNA-seq

Increased expression (100):
- DST (dystonin)
- WWTR1 (WW domain containing transcription regulator 1)
- CAPRIN2 (caprin family member 2)
- FMNL2 (formin like 2)
- PSD3 (pleckstrin and Sec7 domain containing 3)
- BCAR3 (BCAR3 adaptor protein, NSP family member)
- MT2A (metallothionein 2A)
- TXNRD1 (thioredoxin reductase 1)
- SPAG9 (sperm associated antigen 9)
- RUNX1 (RUNX family transcription factor 1)
- HNRNPA2B1 (heterogeneous nuclear ribonucleoprotein A2/B1)
- PTPN12 (protein tyrosine phosphatase non-receptor type 12)
- KMT2E (lysine methyltransferase 2E (inactive))
- SLC20A1 (solute carrier family 20 member 1)
- ERRFI1 (ERBB receptor feedback inhibitor 1)
- TM4SF1 (transmembrane 4 L six family member 1)
- MACF1 (microtubule actin crosslinking factor 1)
- EZR (ezrin)
- BIRC3 (baculoviral IAP repeat containing 3)
- GPRC5A (G protein-coupled receptor class C group 5 member A)
- GBE1 (1,4-alpha-glucan branching enzyme 1)
- USP12 (ubiquitin specific peptidase 12)
- ITGB1 (integrin subunit beta 1)
- MT1X (metallothionein 1X)
- PRELID2 (PRELI domain containing 2)
- RERE (arginine-glutamic acid dipeptide repeats)
- SLC4A7 (solute carrier family 4 member 7)
- JMJD1C (jumonji domain containing 1C)
- UBR4 (ubiquitin protein ligase E3 component n-recognin 4)
- IGF2BP3 (insulin like growth factor 2 mRNA binding protein 3)
- SPTAN1 (spectrin alpha, non-erythrocytic 1)
- VMP1 (vacuole membrane protein 1)
- ZBTB38 (zinc finger and BTB domain containing 38)
- CFLAR (CASP8 and FADD like apoptosis regulator)
- ASAP2 (ArfGAP with SH3 domain, ankyrin repeat and PH domain 2)
- OGT (O-linked N-acetylglucosamine (GlcNAc) transferase)
- BNIP3L (BCL2 interacting protein 3 like)
- ITPR3 (inositol 1,4,5-trisphosphate receptor type 3)
- NPAS2 (neuronal PAS domain protein 2)
- HSP90AA1 (heat shock protein 90 alpha family class A member 1)
- HIVEP3 (HIVEP zinc finger 3)
- RTTN (rotatin)
- ANKRD36 (ankyrin repeat domain 36)
- RFFL (ring finger and FYVE like domain containing E3 ubiquitin protein ligase)
- TMEM41B (transmembrane protein 41B)
- EREG (epiregulin)
- ASAP1 (ArfGAP with SH3 domain, ankyrin repeat and PH domain 1)
- LDHA (lactate dehydrogenase A)
- AFF4 (ALF transcription elongation factor 4)
- TSC22D1 (TSC22 domain family member 1)
- ENO1 (enolase 1)
- HPCAL1 (hippocalcin like 1)
- GPAT3 (glycerol-3-phosphate acyltransferase 3)
- HSPA8 (heat shock protein family A (Hsp70) member 8)
- AREG (amphiregulin)
- KLF6 (KLF transcription factor 6)
- PODXL (podocalyxin like)
- DENND5A (DENN domain containing 5A)
- SMURF1 (SMAD specific E3 ubiquitin protein ligase 1)
- PYGB (glycogen phosphorylase B)
- RPS12 (ribosomal protein S12)
- USP9X (ubiquitin specific peptidase 9 X-linked)
- PKM (pyruvate kinase M1/2)
- ADGRG6 (adhesion G protein-coupled receptor G6)
- MT1E (metallothionein 1E)
- SVIL (supervillin)
- PMEPA1 (prostate transmembrane protein, androgen induced 1)
- DSCAM (DS cell adhesion molecule)
- ZEB1 (zinc finger E-box binding homeobox 1)
- RAPH1 (Ras association (RalGDS/AF-6) and pleckstrin homology domains 1)
- CALR (calreticulin)
- SMYD3 (SET and MYND domain containing 3)
- SQSTM1 (sequestosome 1)
- PDE4D (phosphodiesterase 4D)
- YWHAG (tyrosine 3-monooxygenase/tryptophan 5-monooxygenase activation protein gamma)
- SRRM2 (serine/arginine repetitive matrix 2)
- CMIP (c-Maf inducing protein)
- HOMER1 (homer scaffold protein 1)
- TOP1 (DNA topoisomerase I)
- MYH9 (myosin heavy chain 9)
- VEGFC (vascular endothelial growth factor C)
- ADAM17 (ADAM metallopeptidase domain 17)
- ACTN1 (actinin alpha 1)
- CXCL1 (C-X-C motif chemokine ligand 1)
- VCL (vinculin)
- TTC3 (tetratricopeptide repeat domain 3)
- IGF2BP2 (insulin like growth factor 2 mRNA binding protein 2)
- EEF1A1 (eukaryotic translation elongation factor 1 alpha 1)
- CALB2 (calbindin 2)
- HIVEP1 (HIVEP zinc finger 1)
- ZFAND3 (zinc finger AN1-type containing 3)
- PLEC (plectin)
- DNAJB6 (DnaJ heat shock protein family (Hsp40) member B6)
- CHCHD3 (coiled-coil-helix-coiled-coil-helix domain containing 3)
- UBE2E3 (ubiquitin conjugating enzyme E2 E3)
- MAP4K4 (mitogen-activated protein kinase kinase kinase kinase 4)
- PRRC2C (proline rich coiled-coil 2C)
- PLK2 (polo like kinase 2)
- MB21D2 (Mab-21 domain containing 2)
- USP34 (ubiquitin specific peptidase 34)

Decreased expression (100):
- VIM (vimentin)
- GAPDH (glyceraldehyde-3-phosphate dehydrogenase)
- PTMA (prothymosin alpha)
- DLG1 (discs large MAGUK scaffold protein 1)
- SEMA3C (semaphorin 3C)
- SRGAP1 (SLIT-ROBO Rho GTPase activating protein 1)
- HLA-B (major histocompatibility complex, class I, B)
- EHBP1 (EH domain binding protein 1)
- TNS3 (tensin 3)
- TMSB10 (thymosin beta 10)
- SERPINE1 (serpin family E member 1)
- ZMYND8 (zinc finger MYND-type containing 8)
- TANC2 (tetratricopeptide repeat, ankyrin repeat and coiled-coil containing 2)
- NFAT5 (nuclear factor of activated T cells 5)
- SEMA3A (semaphorin 3A)
- DDX60L (DExD/H-box 60 like)
- ZDHHC14 (zDHHC palmitoyltransferase 14)
- RASSF8 (Ras association domain family member 8)
- RPL35A (ribosomal protein L35a)
- PARP14 (poly(ADP-ribose) polymerase family member 14)
- FTL (ferritin light chain)
- CADM2 (cell adhesion molecule 2)
- RIGI (RNA sensor RIG-I)
- P4HA1 (prolyl 4-hydroxylase subunit alpha 1)
- SRGN (serglycin)
- EFNA5 (ephrin A5)
- CFAP299 (cilia and flagella associated protein 299)
- EGR1 (early growth response 1)
- RPS19 (ribosomal protein S19)
- TTC28 (tetratricopeptide repeat domain 28)
- RPS6 (ribosomal protein S6)
- TP63 (tumor protein p63)
- PTK2 (protein tyrosine kinase 2)
- HMGA1 (high mobility group AT-hook 1)
- SMCHD1 (structural maintenance of chromosomes flexible hinge domain containing 1)
- EIF2AK2 (eukaryotic translation initiation factor 2 alpha kinase 2)
- ERO1A (endoplasmic reticulum oxidoreductase 1 alpha)
- PTPRF (protein tyrosine phosphatase receptor type F)
- TMEM123 (transmembrane protein 123)
- IFIH1 (interferon induced with helicase C domain 1)
- GNPDA1 (glucosamine-6-phosphate deaminase 1)
- PABPC1 (poly(A) binding protein cytoplasmic 1)
- ENO2 (enolase 2)
- GNAS (GNAS complex locus)
- ALDH7A1 (aldehyde dehydrogenase 7 family member A1)
- IL1RAPL1 (interleukin 1 receptor accessory protein like 1)
- ACTG1 (actin gamma 1)
- RPL36A (ribosomal protein L36a)
- ZFP36L1 (ZFP36 like 1 zinc finger CCCH-type)
- WARS1 (tryptophanyl-tRNA synthetase 1)
- LMAN1 (lectin, mannose binding 1)
- SAMHD1 (SAM and HD domain containing deoxynucleoside triphosphate triphosphohydrolase 1)
- NR2F1 (nuclear receptor subfamily 2 group F member 1)
- KHDRBS1 (KH RNA binding domain containing, signal transduction associated 1)
- TIMP2 (TIMP metallopeptidase inhibitor 2)
- EXOC4 (exocyst complex component 4)
- NUCKS1 (nuclear casein kinase and cyclin dependent kinase substrate 1)
- AHNAK (AHNAK nucleoprotein)
- ZNFX1 (zinc finger NFX1-type containing 1)
- RPS8 (ribosomal protein S8)
- VDAC1 (voltage dependent anion channel 1)
- HLA-E (major histocompatibility complex, class I, E)
- RPS15 (ribosomal protein S15)
- EPHA4 (EPH receptor A4)
- ACACA (acetyl-CoA carboxylase alpha)
- ANKIB1 (ankyrin repeat and IBR domain containing 1)
- LOC102724023 (glutamine amidotransferase class 1 domain containing 3B)
- PNPT1 (polyribonucleotide nucleotidyltransferase 1)
- PDIA3 (protein disulfide isomerase family A member 3)
- GLG1 (golgi glycoprotein 1)
- EGFR (epidermal growth factor receptor)
- HDAC9 (histone deacetylase 9)
- B2M (beta-2-microglobulin)
- ZNF609 (zinc finger protein 609)
- TP53 (tumor protein p53)
- XAF1 (XIAP associated factor 1)
- RPS23 (ribosomal protein S23)
- SLC25A36 (solute carrier family 25 member 36)
- PRRC2B (proline rich coiled-coil 2B)
- PMP22 (peripheral myelin protein 22)
- RPS24 (ribosomal protein S24)
- RPS29 (ribosomal protein S29)
- DPH6 (diphthamine biosynthesis 6)
- RPL31 (ribosomal protein L31)
- HSPB1 (heat shock protein family B (small) member 1)
- PGK1 (phosphoglycerate kinase 1)
- RPS10 (ribosomal protein S10)
- LRPPRC (leucine rich pentatricopeptide repeat containing)
- MYADM (myeloid associated differentiation marker)
- PATJ (PATJ crumbs cell polarity complex component)
- RPS16 (ribosomal protein S16)
- HSP90B1 (heat shock protein 90 beta family member 1)
- TNFAIP2 (TNF alpha induced protein 2)
- IFI6 (interferon alpha inducible protein 6)
- IMMP2L (inner mitochondrial membrane peptidase subunit 2)
- S100A9 (S100 calcium binding protein A9)
- PLIN2 (perilipin 2)
- RAB7A (RAB7A, member RAS oncogene family)
- INPP4B (inositol polyphosphate-4-phosphatase type II B)
- BSG (basigin (Ok blood group))
